CPC016 SKB 24H-formoterol hemifumarate-10.0
Homo sapiens, Enrichr library LINCS L1000 Chem Pert

Set type: genes differentially expressed after treatment with a drug or compound
Resource: https://clue.io/

Up-regulated or higher (65):
- AAK1 (AP2 associated kinase 1)
- ABCA5 (ATP binding cassette subfamily A member 5)
- ABCA6 (ATP binding cassette subfamily A member 6)
- ACTN4 (actinin alpha 4)
- ADGRB1 (adhesion G protein-coupled receptor B1)
- AFF1 (ALF transcription elongation factor 1)
- AGXT (alanine--glyoxylate aminotransferase)
- AKAP13 (A-kinase anchoring protein 13)
- AKR7A3 (aldo-keto reductase family 7 member A3)
- ALDH18A1 (aldehyde dehydrogenase 18 family member A1)
- AMPD1 (adenosine monophosphate deaminase 1)
- AMPD2 (adenosine monophosphate deaminase 2)
- AP3S2 (adaptor related protein complex 3 subunit sigma 2)
- ARHGAP33 (Rho GTPase activating protein 33)
- ARHGAP35 (Rho GTPase activating protein 35)
- ARID1A (AT-rich interaction domain 1A)
- ASMT (acetylserotonin O-methyltransferase)
- ATF4 (activating transcription factor 4)
- ATP6V0E1 (ATPase H+ transporting V0 subunit e1)
- BABAM2 (BRISC and BRCA1 A complex member 2)
- BAHD1 (bromo adjacent homology domain containing 1)
- BCKDK (branched chain keto acid dehydrogenase kinase)
- BHMT2 (betaine--homocysteine S-methyltransferase 2)
- BLVRB (biliverdin reductase B)
- C6orf62 (chromosome 6 open reading frame 62)
- CALM1 (calmodulin 1)
- CASKIN2 (CASK interacting protein 2)
- CCDC81 (coiled-coil domain containing 81)
- CD24 (CD24 molecule)
- CD7 (CD7 molecule)
- CDK16 (cyclin dependent kinase 16)
- CENPN (centromere protein N)
- CPNE6 (copine 6)
- DKK3 (dickkopf Wnt signaling pathway inhibitor 3)
- DMAC2L (distal membrane arm assembly component 2 like)
- DNASE1L1 (deoxyribonuclease 1 like 1)
- DNTTIP2 (deoxynucleotidyltransferase terminal interacting protein 2)
- DSP (desmoplakin)
- DTNB (dystrobrevin beta)
- EIF4B (eukaryotic translation initiation factor 4B)
- EIF5A (eukaryotic translation initiation factor 5A)
- ELK4 (ETS transcription factor ELK4)
- ELOC (elongin C)
- FBP2 (fructose-bisphosphatase 2)
- FGF12 (fibroblast growth factor 12)
- GAS2 (growth arrest specific 2)
- GPATCH1 (G-patch domain containing 1)
- HBB (hemoglobin subunit beta)
- HEMK1 (HemK methyltransferase 1, mitochondrial release factors N(5)-glutamine)
- INHBE (inhibin subunit beta E)
- KCNK10 (potassium two pore domain channel subfamily K member 10)
- LINC00472 (long independently transcribed non-coding RNA 472)
- MFNG (MFNG O-fucosylpeptide 3-beta-N-acetylglucosaminyltransferase)
- MRPL24 (mitochondrial ribosomal protein L24)
- NALF2 (NALCN channel auxiliary factor 2)
- NFIB (nuclear factor I B)
- NPAS1 (neuronal PAS domain protein 1)
- OLFML2B (olfactomedin like 2B)
- PRY (PTPN13 like Y-linked)
- REX1BD (required for excision 1-B domain containing)
- RRN3 (RNA polymerase I transcription factor RRN3)
- TMEM267 (transmembrane protein 267)
- TRPM3 (transient receptor potential cation channel subfamily M member 3)
- WASHC3 (WASH complex subunit 3)
- XBP1 (X-box binding protein 1)

Down-regulated or lower (37):
- CCDC15 (coiled-coil domain containing 15)
- CAPG (capping actin protein, gelsolin like)
- RERE (arginine-glutamic acid dipeptide repeats)
- CTTN (cortactin)
- COL4A6 (collagen type IV alpha 6 chain)
- PPP6R1 (protein phosphatase 6 regulatory subunit 1)
- AGPAT1 (1-acylglycerol-3-phosphate O-acyltransferase 1)
- PPWD1 (peptidylprolyl isomerase domain and WD repeat containing 1)
- KAZN (kazrin, periplakin interacting protein)
- AKAP13 (A-kinase anchoring protein 13)
- CYP51A1 (cytochrome P450 family 51 subfamily A member 1)
- MTCL1 (microtubule crosslinking factor 1)
- PCBD1 (pterin-4 alpha-carbinolamine dehydratase 1)
- KLHL9 (kelch like family member 9)
- ACAA2 (acetyl-CoA acyltransferase 2)
- BTF3P11 (basic transcription factor 3 pseudogene 11)
- GPAA1 (glycosylphosphatidylinositol anchor attachment 1)
- ATXN10 (ataxin 10)
- BBIP1 (BBSome interacting protein 1)
- KCNJ5 (potassium inwardly rectifying channel subfamily J member 5)
- TCEAL4 (transcription elongation factor A like 4)
- HNF4A (hepatocyte nuclear factor 4 alpha)
- PRKX (protein kinase cAMP-dependent X-linked catalytic subunit)
- PPP2R5D (protein phosphatase 2 regulatory subunit B'delta)
- ENDOU (endonuclease, poly(U) specific)
- LARP1 (La ribonucleoprotein 1, translational regulator)
- COPS7B (COP9 signalosome subunit 7B)
- PTMA (prothymosin alpha)
- OAT (ornithine aminotransferase)
- ADCY9 (adenylate cyclase 9)
- OR10J1 (olfactory receptor family 10 subfamily J member 1)
- IMPG1 (interphotoreceptor matrix proteoglycan 1)
- COPS8 (COP9 signalosome subunit 8)
- TAPBPL (TAP binding protein like)
- PEX11A (peroxisomal biogenesis factor 11 alpha)
- PLPBP (pyridoxal phosphate binding protein)
- FOXN3 (forkhead box N3)
